Gene list: Altretamine-40 mg/kg in Corn Oil-Rat-Spleen-1d
Species: Rattus norvegicus
Database: Enrichr library DrugMatrix
Set type: genes differentially expressed in rat or human cells and tissues after a compound
Resource: https://ntp.niehs.nih.gov/drugmatrix/

Up-regulated or higher (312):
Plcg1, Auh, Rassf5, Rnf10, Ptpn6, Wsb2, Ivns1abp, Slc35b3, St3gal6, C17h6orf62-ps1, Paqr6, Ppfibp1, Calm3, Tcp1, Cdk11bl1, Hmgb2, Atp5f1a, Alas2, Ubl3, Pdia3, Zfc3h1, Alox15, Btg2, Fabp2, Bpgm,
Mkrn1, Txn1, Cd1d1, Furin, Myadm, Dus1l, Rps8, Kcna2, Vamp2, Lypla2, Septin1, Sp110, Aurkb, Ndufb11, Serpinb9, Rpsa, Runx1, Inpp5b, Prdx2, Tmed7, Gpbp1, Nsmaf, Usp7, Ybx3, Sdcbp,
Hnrnpm, Wipf1, LOC120102456, Tgfbr1, Rnps1, Cggbp1, Egln1, Bst1, Otud4, Grk2, Arl2bp, Clp1, Cib1, Bri3, Polr2g, Dennd5a, Cdkn2c, Crlf3, Anp32e, Loxl1, Gnb1, Rrp7a, Azi2, Notch2, Serbp1,
Gpsm3, Cxxc5, G3bp2, Ctsf, Gstm1, Nup93, Atm, Vdac3, Ppp1cb, Txnip, Cisd1, Rere, Pip4k2a, Pcbp1, Fcgrt, Xab2, Ermp1, Etnk1, Cd53, Ndel1, Tprg1l, Ccz1, C1qbp, Sypl1, Marcks,
Atp5mc3, Pnp, RGD1563521, Msmo1, Ppp1cc, Ankmy2, Rcbtb2, Abi3bp, Nek7, Tent2, Fech, Sf3b2, Slc6a18, Bcas2, Kmt2c, Ankrd13c, Stk38, Tyrobp, Atosb, Prelid1, Adss2, Stradb, Mrps5, Nap1l4, Ube2j2,
Thada, Ap2m1, Snrpel1, Vps51, Fmnl2, Mknk1, Il16, Atp6ap2, Tuba1b, Tpm4, Slc30a9, Fundc1, Churc1, Nup107, RT1-Da, Selenof, Laptm4b, Sertad2, Cltc, Glul, Bzw2, Osbp, C1qc, Ube2b, Stap1,
Cnpy3, Pacc1, Arf4, Ankrd10, Nus1, Dalrd3, Pum2, Snx5, Psmd2, Itm2c, Snrnp27, Tmem43, Dusp3, Pabir1, Gabarap, Smap2, Tubb5, B3GNT1, Psme1, Memo1, Bles03, Shisa5, Ifit1, Atg12, Cr1l,
Stk10, Rack1, Cdc25b, Dlat, Cyb5r4, Skap2, Acd, Ets1, Ammecr1l, Rpp14, Perp, Fam174a, Top1, Arhgap45, Cdv3l1, Haus4, LOC690109, Ppp2r1b, Pnrc2, Vps72, Snx3, Ddx42, Cnot2, Ggh, Hemgn,
Snw1, Tmpo, Psmd11, HIAT1, Osbpl9, Urod, Clns1a, Ccni, Ltap1, Rpl23, Katnbl1, Laptm5, Prr13, Lrba, Cdc50a, Cnot7, H1f0, Eif5, C1h9orf40, Sert1, Atic, Sorbs2, Phb2, Hnrnpf, Gsta2,
Uba2, Mier1, Rps10, Dnaja2, Mrps24, Pon2, Pgk1, Eln, Atp6v1a, Cdk9, RGD1561181, Tpt1, Zfand6, Elp2, Prps1, Tatdn2, Bzw1, Serp1, Tcf7, Pole4, Pik3cd, Ndufb5, Gsap, Rps20, Slc50a1,
Uhrf2, Immt, Tagln2, Pklr, Prph, Ube2z, Ip6k1, Sumo3, Tubb4b, Fmnl3, Pnrc1, Hnrnpa1, Tsen34, Mrfap1, Atp1b3, Ppp1r9b, Zfp36l2, Cept1, Pan3, Itpa, Dusp7, Eef1e1, Ppp2r5c, P4hb, Ddx6,
Gapvd1, Cxcl12, Btbd1, Acsl4, Gdi2, Stip1, Cd36, Maf, Bnip3l, Tspan3, Sub1, Ddx50, Tmcc2, Rbm39, Sirt7, Hnrnpk, Ei24, Rsbn1, Dync1i2, Cbfb, Marchf6, Smad5, Xpo7, Ctbp1, Clu,
Sit1, LOC120101643, Minpp1, Acyp1, Peli1, Irf2bpl, C9h2orf69, Ucp2, Flna, Adprs, Cnp, Cnot8

Down-regulated or lower (288):
Abcb10, Abhd8, Acta2, Adgre5, Adora3, Aif1, Akap17a, Akr1a1, Anapc11, Anapc2, Anxa1, Apobec1, Arap1, Arhgdib, Arpc1b, Asxl1, Atp5f1c, Atp5f1d, Atp5mc1, Atp5mf, Atp6v1c1, Baat, Bach1, Banf1, Blk,
Bloc1s2, Bola3, C18h18orf32, C1qa, C1qb, Ca2, Capn15, Cavin1, Ccdc12, Ccl5, Ccng1, Cd74, Cdh1, Cfl1, Chchd3, Chd4, Chst10, Ciao2a, Clec4a3, Clic2, Clic5, Clta, Cmtm7, Cndp1, Cnot9,
Copa, Copb2, Cops9, Cotl1, Cox7b, Cstb, Ctla2a, Ctnnbl1, Ctsh, Ctss, Ctsz, Cyb561a3, Cycs, Dapk1, Ddx1, Ddx24, Dek, Desi2, Dhrs1, Dnajc3, Dnase1l3, Dohh, Dusp2, Eef1b2, Eef1g,
Eif2s1, Eif2s2, Eif3a, Eif3g, Eif3h, Eif4a1, Eif4e2, Eif5b-ps1, Ercc3, Erp29, Ewsr1, Faap24, Fabp4, Fam120a, Fbl, Fcmr, Fkbp11, Fmnl1, Foxa3, Fth1, Gar1, Gatad2b, Gda, Ghdc, Git2,
Gldc, Glmp, Glod5, Gpnmb, Gstt3, Gypc, H2az2, Hectd1, Helz2, Hip1, Hmbs, Hmga2, Hmgb1, Hmox1, Hrg, Hspa5, Hspa8, Ibsp, Id2, Il18, Il2rg, Inhbe, Ipo7, Irf7, Isca1,
Itgb2, Jak3, Kdelr1, Khk, Kmt2b, Kmt5c, Lamtor2, Lgals1, Lgals3, Limd2, Llph-ps1, LOC100910973, LOC366772, LOC685020, Lrg1, Lrp1, Lsm5, Lsp1, Lyar, Lyz2, Mag, Manf, Map2k5, Med1, Mgat3,
Mgp, Micos10, Mmp14, Mmp2, Mpp1, Mrpl17, Mrpl43, Mrps28, Mrps35, Msrb1, Mtmr2, Mxd4, Myh9, Myo9b, Ndufb8, Nisch, Nlgn2, Nop10, Nop53, Npc2, Npm1, Nptxr, Npy, Oas1k, Orm1,
Ostf1, Oxa1l, Papss1, Pcsk7, Pcyt1a, Pecr, Pgap6, Pilrb2l2, Pkd2, Plaat3, Plac8, Pld2, Popdc2, Ppm1f, Ppp1ca, Ppp4r3a, Prdx1, Prg2, Prpsap2, Psma2, Psma4, Psma5, Psmb3, Psmb4, Psmb9,
Psmc4, Psmd13, Psme2, Ptpn11, Ptpn7, Pts, Pycard, Rab24, Rab8b, Rai14, Ran, Rarres2, Rasa3, RBMXRT, Rilpl2, Rnasel, Rnaset2, Rpl13a, Rpl21, Rpl29, Rpl32, Rpl35a, Rpl39, Rpl6, Rps11,
Rps15, Rps19, Rps5, Rps6, Rps7-ps20, S100a4, S100a9, S100b, Samm50, Sars1, Scn4a, Sdf2l1, Sdhb, Septin2, Serping1, Serpini2, Sh3bgrl3, Slc48a1, Slpi, Slu7, Smpdl3a, Snrnp200, Spic, Srrm2, Srsf11,
Ssr3, Stmn1, Stmp1, Sult2a2, Swi5, Syk, Tacc3, Tacr1, Tagln, Tardbp, Tbc1d22b, Timm13, Tmem14c, Tmem176a, Tnf, Tnfsf12, Tns1, Tomm20, Tpsb2, Trir, Tsc22d1, Tsc22d4, Ttc1, Uck1, Unc45a,
Unc93b1, Uqcrh, Usp2, Vcam1, Vipr1, Wbp1l, Ybx1, Zc3h15-ps3, Zc3h7a, Zcchc7, Zfp36l1, Zfp451, Zmynd8
